# Imiloxan

Organism: Homo sapiens
Source: Enrichr library LINCS L1000 Chem Pert Consensus Sigs
Set type: genes differentially expressed after treatment with a drug or compound
Resource: https://maayanlab.cloud/sigcom-lincs/#/Download

Up-regulated or higher (247):
ACTR6, ADH5, ADIRF, AIMP1, ANXA1, ANXA2, ANXA4, AOC1, AP1S1, APIP, APOBEC3G, ASNS, ATF1, ATF3, ATP5F1C, BANK1, BCL2A1, BIRC3, BTG3, C1D, CA2, CAPZA2, CCNB1, CD200, CD40,
CD48, CD9, CDC20, CDC42, CDC42EP3, CDKN2A, CDKN2C, CDKN3, CEBPG, CENPX, CEP57, CETN2, CGRRF1, CHI3L1, CKS2, CNIH4, COA3, COMMD8, COPS4, COPS5, COX7B, CRIP1, CRYZ, CXCL10, CXCL13,
CYB5A, CYB5R4, CYCS, CYP4B1, DCK, DCTPP1, DEFB1, DLGAP5, DMAC2L, DNAJC15, E2F5, EAF2, EAPP, ECI2, EEF1E1, EFEMP1, EHF, EIF5, EIF5A, EPHB2, ESRP1, EXOSC5, F2RL1, FGFR3, FJX1,
FKBP1B, FOXG1, FZD5, GATM, GCA, GDF15, GEMIN6, GGH, GINS1, GJA1, GLRX5, GMPR, GOLT1B, GPN3, GRB7, GSPT2, GUCY1A1, HCCS, HIGD1A, HIKESHI, HMBS, HMGB3, HMMR, HPRT1, HTRA1,
ICAM2, ICAM3, ID1, ID3, IDH3A, IFT20, ITGB3BP, JCHAIN, KRT23, LACTB2, LAMP5, LEFTY1, LGALS2, LPAR1, LSM1, LY75, LYN, LYPLA1, LYRM1, MAD2L1, MAT2B, MCTS1, MDFIC, MDK, MED28,
METTL5, MGAT2, MLF1, MMADHC, MME, MMP9, MNAT1, MPC1, MRPL13, MRPL15, MRPL17, MRPL39, MRPL42, MRPS12, MS4A1, MS4A12, MT1E, MT1F, MT1G, MT1M, MYCL, NAT1, NDUFB5, NEDD9, NID2,
NLRP2, NMU, NNMT, NREP, NUP37, NXT1, NXT2, ODC1, OLFM4, ORC4, PAK1, PAK1IP1, PBK, PCLAF, PCTP, PDCD10, PEX2, PEX3, PLEKHF2, PLGRKT, PNO1, PNP, POLE2, POLR2D, PRDX4,
PRKAR2B, PROM1, PSAT1, PSMA6, PSMD14, RBBP8, RBM7, RCN2, RIDA, RLN1, RNASE1, RPA3, RPP40, RRAS2, RRS1, RSL24D1, RTP4, SCGB2A1, SCNN1A, SDHAF3, SERPINB9, SGCE, SINHCAF, SIVA1, SLBP,
SLC15A2, SLC25A46, SLC26A3, SLC30A1, SLC38A1, SLC3A1, SNRPG, SPIB, SPINK1, SPON1, SRC, SRGN, STEAP1, STIMATE, SYBU, TAGLN2, TBPL1, TCEA1, TCEAL9, TEFM, THAP1, THAP12, TIMM8B, TMEM126B, TMEM14A,
TMEM14B, TMEM33, TMEM50B, TMEM70, TMPRSS3, TOX3, TPRKB, TRAM1, TSPAN13, TSPAN6, TUBA1A, TUBB2A, TXNDC9, TXNL1, UCHL1, UGP2, VBP1, VTCN1, WFDC2, ZCCHC10, ZNF586, ZNHIT3

Down-regulated or lower (246):
A2M, ABCA1, ABCA5, ABCC1, ABCC5, ABHD4, ABHD6, ABLIM1, ACADVL, ACSL1, ADCY9, AGTR1, AHCYL1, AKAP12, ALDH1A3, AMDHD2, APOD, AQP1, AQP3, ARGLU1, ARID1A, ATP1A1, ATP8A1, AZU1, BAG3,
BCL11B, BCL2L2, BMS1, BRD2, CACNB2, CAPN3, CARMIL1, CASP10, CCNL1, CCNL2, CD163, CD55, CDC25B, CDK5RAP3, CELSR2, CEP350, CES1, CHD4, CHD9, CHGB, CHST11, CIZ1, CLCA2, COG7, COL15A1,
COPA, CREB3L2, CREBBP, CRISP3, CRISPLD2, CSDE1, CUX1, CYP1B1, DDR2, DDX5, DENND4C, DES, DMXL2, DNAJB2, DNM1, DNMBP, DST, DYNC1H1, ECM1, ECPAS, EEIG1, EIF3A, EIF4B, EIF4G1, ERBB2,
ERCC5, ERMP1, ETV5, FNBP1, FNBP4, GLG1, GNA11, GNAQ, GNAS, GOLGA8A, GOLGA8H, GRK5, GSDME, GTF3C1, GYS1, HDAC6, HECA, HLA-B, HLA-C, HLA-F, IFI44L, IGFBP5, IKZF1, INSR, IRS2,
ISOC1, ITGA7, ITGB4, ITM2A, ITPRID2, JAK1, KAZN, KCTD7, KIF2C, KIF5B, L1CAM, LAIR1, LAMA3, LCP2, LHFPL6, LIF, LIMCH1, LPP, LRRFIP1, LYPD3, MAN1C1, MAN2A1, MAP1B, MAP3K6, MEIS1,
MGLL, MGP, MICAL1, MSL1, MTMR3, MVP, MYH11, NASP, NBPF10, NDRG1, NEFM, NELL2, NFASC, NFATC3, NISCH, NOP53, NPIPA1, NRCAM, NRN1, NXF1, OBSL1, OLFM1, ORAI3, OSBPL10, OXA1L,
PBX1, PCDH9, PDE4DIP, PDXDC1, PEG3, PHIP, PIEZO1, PIK3C2B, PILRB, PLCB3, PLK2, PMP22, PNISR, PNN, POSTN, PRKACA, PRKCH, PRPF8, PRRC2B, PUM1, QPRT, RABEP2, RALGDS, RAMP1, RASSF2,
RBL2, RBM34, RBM5, RBPJ, REEP1, RET, RGS5, RNASE3, RRAGD, RREB1, RUBCN, S100A7, SCD, SCG2, SEC16A, SECISBP2L, SEMA4D, SFRP1, SLC16A6, SLC24A3, SLC2A3, SLC2A5, SLC35E2B, SNRNP70, SNX1,
SOBP, SPEN, SPG11, SPOCK2, SRPX, SRRM2, SRSF5, ST3GAL1, STAB1, STK10, SULT1A1, SULT1A2, SUSD6, SYNM, TARP, TBC1D4, TCF25, TCN1, TENT5A, TFF1, TGFA, TGFBR3, TGM2, THBS4, THOC2,
TIAM1, TLK2, TLR4, TMBIM6, TNFAIP3, TNIK, TNS1, TPR, TULP4, UBR4, UPF3A, USP47, USP7, VAMP1, VPS28, XYLT1, ZBTB16, ZC3H11A, ZFC3H1, ZKSCAN1, ZNF638
